# JAK3 knockdown 96h HEPG2

Organism: Homo sapiens
Source: Enrichr library L1000 Kinase and GPCR Perturbations
Set type: genes differentially expressed after knockdown, knockout, mutation or overexpression of the named gene
Resource: https://clue.io/

Up-regulated or higher (300):
ACBD4 ACTR2 ADAM20 ADGRV1 ADRA1A AIPL1 AIRIM AKAP5 ANKLE2 ANKRD26 ANKRD36BP2 ANP32CP AP4E1 ARK2N ARVCF ASCC1 ASMT ATP1B4 ATP6V0A2 B3GALT1 BACE2 BMP3 BRSK2 BSN BTRC
CACNA1C CADPS CAMK2A CATR1 CBFA2T2 CBR3 CCDC102B CCKAR CDH8 CDY1 CEP41 CEP97 CHMP7 CIAO3 CNKSR2 CNOT4 CPLX2 CREB1 CRX CSF3 CSNK1D CSNK1E CYP7B1 DAB1 DDX23
DFFA DHX58 DIAPH2-AS1 DLG2 DLGAP1 DLX6 DOC2A EDA ENTPD2 EPHA5 EPS15L1 ERICH1 ETFB EXOC6B EXOSC1 FABP2 FAM13C FAM153A FER1L4 FLJ11292 FLJ21369 FOXL1 FOXN1 FRMPD4 FSTL4
GABARAPL3 GABRR1 GCNT4 GDAP1L1 GH2 GHR GIGYF2 GJA9 GLRA1 GLRA3 GNAT1 GP5 GPATCH2L GPR31 GRB10 GRIN2B GTPBP1 H2AC15 H2AC16 H2AC4 H2BC11 H3C12 H4C13 HCRTR1 HEXA-AS1
HNRNPC HOXA3 HOXD9 HPCAL4 HRH4 HRK ID2B IFNA4 IFNA5 IFNA6 IL17A IL21 IL36A IMPG2 INTS3 ITPKC KCNA2 KCNC2 KCND3 KCNJ13 KCNJ5 KCNV1 KERA KIAA0408 KIAA0509
KLF8 KRT38 KRTAP4-7 LOC100130331 LOC100131532 LOC100287590 LOC100505960 LOC1720 LOC202181 LOC257152 LOC51145 LOC57399 LOC730227 LONRF3 LZTS1 MAGOH2P MAP1LC3B MAP2K4 MAPK8 MAU2 MDM4 MED20 MLLT10 MMP25 MOB1A
MTNR1B MTPAP MYCT1 NALF2 NEU3 NEUROD4 NEUROD6 NKAIN1 NME1 NOX3 NPAT NPHP1 NPY2R NRIP2 NSUN7 NUDT7 NYX OGFR OLFM1 OPRM1 OR2J2 OR52A1 ORC4 P2RX2 PBOV1
PCDH11X PCDH11Y PCDHA9 PCDHB1 PCSK2 PDC PDE12 PDE6C PDE6H PDPR PHF24 PKD2L2 POU6F1 PPARA PPARD PPP1R10 PRDM2 PREX2 PRO2964 PRORP PRPF4 PRRX2 PTGS2 PURG PVT1
RAD51B RARS2 RASGRF1 RASGRP2 RASSF8 RBM12 RBM26 RBMS2 RCE1 REL RFPL1 RFPL3 RGR RIMS2 RIPPLY3 RLBP1 RPL23A RPL27 RPL32 RPL9 RPS12 RPS16 RPS24 RPS27 RPS4X
RRN3P1 RRP1B RTL10 SACK1E SART3 SCAMP5 SCAND2P SCN2B SCN3B SIGLEC8 SLC12A6 SLC19A4P SLC22A13 SLC25A30 SLC2A4 SLC5A4 SLC6A5 SLC6A7 SMG7 SMIM2 SNAI1 SNW1 SPACA1 SPATA6L SPINT3
SPRED2 SSTR2 ST8SIA3 STMN3 STX6 SYCE1L TACR1 TACR2 TAS2R7 TBC1D29P TCL6 TP53AIP1 TPT1 TRAV8-3 TRBC2 TRIM48 TRMT9B TRPV5 UBE2Z UCP3 ULBP1 USP29 WAC WAPL XIAP
YME1L1 ZBTB35 ZBTB7C ZC3H15 ZKSCAN3 ZKSCAN8 ZNF154 ZNF208 ZNF221 ZNF223 ZNF234 ZNF287 ZNF3 ZNF362 ZNF460 ZNF471 ZNF480 ZNF484 ZNF550 ZNF613 ZNF614 ZNF8 ZNF81 ZSCAN12 ZXDB

Down-regulated or lower (300):
SLC12A9, GAPDH, POLL, MRPS12, OR1F2P, CHAT, CDX4, ACTL7B, VSTM4, ZNF778, ZNF696, SIDT2, PIDD1, CD300C, PRKCG, APOOL, ARL2BP, SHH, DISC1, SLC5A2, OSGIN2, KARS1, E2F1, CROCCP3, CTDSPL,
LOC100287483, ECE2, MPIG6B, FAM76A, KRT8P12, SLC35A2, ENTREP3, PLA2G2E, RPL30, LRRC14, ZHX3, PGAP2, DELE1, OGFOD3, SAP30, PLOD3, TLN2, ITPK1, TIMELESS, PSPN, DUSP7, KIF1C, SAMM50, P2RX3, FAF1,
NPPC, IGHA1, KRT3, GJD2, GJC2, TEC, BNIP1, SLCO1A2, FAM90A1, LOC220077, TPSG1, TUBGCP5, DGCR6L, FAM174C, FOXI1, HROB, CNDP2, HYMAI, ABCD4, ANGPT4, INCENP, CMKLR1, NCKIPSD, TFDP3, THRA,
WDR83OS, MAP2K2, RBFA, ASCC2, TSKS, MKRN3, FOXD2, TTC27, RECQL5, NDUFA2, NDST1, CRYBB2, NTN3, SPEF1, DRD2, SSX5, PCSK7, ANAPC13, ETV2, GLT8D1, ARHGEF4, SSTR1, POU3F4, LOC100506571, FLJ20712,
FIBP, LYZL6, TMED1, ATXN7L1, FN3K, GUCY2F, KCNA10, ADCY10, DNPEP, SMPD1, ZNRF4, WARS2, GCAT, NCAPH2, FGF6, KLHDC10, MTHFR, GTPBP3, H2AP, LOC100508797, OBSCN, HBE1, GAGE1, FAM66D, INSL6,
DGKQ, PRSS1, TSSK2, EIF3F, OCLM, ESRRB, KCNH4, DHRS12, OR7A17, SH3TC2, SLC26A1, AP3B1, TMEM106C, MYLK3, LCMT1, IDUA, OR7E19P, PRDM5, CACNA2D3, THG1L, CLDN9, CBX2, POLR2J4, PSG9, KCNC3,
SNRPC, MKRN7P, HTR7, GP9, ACTMAP, KXD1, TYK2, URI1, LOC440792, DPF1, NEUROG3, UQCR10, RASSF7, APC2, INTS1, CCDC134, CCIN, HDAC6, RFX1, PRKAR2A, NXF2, TRPC2, RPS6, AVP, XKR8,
RFC1, CYP2W1, IL12RB1, SLC66A3, RABGGTA, FBXO9, BLOC1S1, TMPRSS6, B9D1, RWDD2A, ADCY6, LOC100506469, LHX5, SCIN, STX11, STIM1, IRGC, SURF2, DNAH17, CDK10, RAB40AL, DDX49, POLR2L, TMEM143, TTC21B,
ZNF467, PDE3A, GAS8-AS1, AVPR2, NEU2, PEX12, PAGE1, PUS7L, VPS16, UBXN1, UBE2D4, RRP8, NRDE2, CHRNG, GP6, CCDC28B, ADAM18, DNAH2, OAZ3, NUBP1, PHLDB1, HCN2, ICMT, PRLR, TMCO1,
SHOX2, POLR2I, MAP3K13, CRELD1, BCAP29, ZNF205-AS1, GDF15, CLCN2, CRACDL, KDM4D, KLHL20, TNIK, HNF1A, MAP4, TSR3, CHIA, IKBKB, ASMTL-AS1, GFER, BFSP2, CHRNA4, SGCD, NCLN, SGF29, TPTE,
AMH, TEX264, CSF2, PEX16, SSTR5, WNT2B, NABP2, ZP2, UBXN6, KRT9, YIPF2, GPR137, CINP, SLC9A7, GUCA1B, DCAF1, UFL1, DRD4, KCNQ4, MAP2K5, PSMB10, MYO19, RGS9, CRY2, CACNA1B,
KCNQ3, PIGK, IZUMO4, DNAJC16, NOVA2, SLC6A11, TLL2, GBX1, LMTK2, TYMS, CARD14, AGFG2, EEF1AKMT2, TNK2, PDZD7, DOCK6, OXT, SLC16A8, RAB3D, HMGCR, CPPED1, UBOX5, TRAIP, GIPR, WDTC1
